Organism: Homo sapiens
Source: Harmonizome dataset LINCS L1000 CMAP CRISPR Knockout Consensus Signatures
Set type: gene perturbation
Association: gene-gene associations by differential expression of gene A following perturbation of gene B
Measurement: gene expression by L1000 assay

Increased expression (250):
CXCL10 SFRP1 DNAJA3 XIC SRC COL4A5 CXCL9 CXCL11 BCHE NIBAN1 MEIS2 RB1 CCL19 LOXL1 CCL5 GATA2 CX3CR1 GNAS NKG7 CLGN PRKCA NFKBIE PPL GYG1 KIF20A
G6PD COL4A6 MELK COL6A2 CX3CL1 CCR7 TNIK NSDHL KRT14 LDOC1 TARP ZNF91 CANT1 MMP7 GZMK B4GALT5 GZMH ANPEP AMDHD2 PIK3CD SCGB2A2 HMG20B KIF14 LGALS3BP ITK
GABRE DKC1 GOLGA8A SLC6A8 CST7 ZMIZ1 CCNF VPS72 ZEB1 PNMA8A CDC42EP3 CD8A MNDA SRGN MYBL1 TLE4 IL2RB FBL FCN1 IKZF1 TRIM14 TNS1 GNA11 PDE10A ELK3
APOA1 GIMAP4 INTS3 ABCC4 F2R PILRB SATB1 SORL1 TRIB3 PTGDS COL6A1 RBPMS PRAME LAPTM4B MACROH2A1 BASP1 SYNM LTB S100A9 SLC3A1 ERC1 IL7R SPARC GTSE1 IGHMBP2
TUBA4A CERK CTSW TGFB1I1 ALDH1A2 SRPX BEX3 P4HB NCAPD2 ANP32A PBX1 GARS1 TBL1X ACP3 PRF1 HOPX SOX11 SNRPB EDF1 GABRP HACD1 LAMB1 SH3BGRL MAGED1 C7
EXOC7 CDR2L SMARCA1 KIF18B JADE3 TM4SF4 LEF1 BCAP31 OGFOD3 FABP4 TFEC SEC24C SETD5 MAGEA3 NMT2 NBEA SHCBP1 XPO7 FBXO11 TGFBR3 ACTN1 FXYD5 PRKACB PLCB3 RNPS1
IGSF3 TUSC3 RIN2 SLC2A4RG NME4 RFTN1 XPNPEP1 GBP1 GZMA GSDME NR2F1 PTP4A3 PKD2 STUB1 MAGED2 DCAF7 PHB2 LUM AKR7A2 WT1 PKM PRTN3 AKT3 CCR5 TK1
GZMB FAM50A LRIG1 IRAK1 GPR171 AQP1 C1QA PEA15 SMARCA4 JADE1 COPA MS4A3 CRTAM ARHGAP6 TNFAIP2 RAD51AP1 SFI1 CDC7 ARHGDIB CHD9 PIP MICAL1 CXCL13 SMCO4 ESPL1
TM4SF20 YEATS2 DNMT1 ANP32B RTN2 MGRN1 SPDL1 VNN1 DOCK10 PDE3B GNG11 CEACAM8 DEFA4 MMP2 ADGRL2 FXYD2 GOLGA2 PDGFC ARHGAP29 P4HTM AHCYL1 ARG1 FBN2 ATP6AP1 RPN2
ATRX RBM10 IARS1 GNLY XCL1 IGLL1 IGF2BP3 PLEKHO1 TRAF1 MARCKS CALD1 EIF3B PCNA ZKSCAN1 GGA3 IL13RA2 TNFSF10 PFAS ORC1 MAGEA1 TGFBR2 PKD1 SI HLA-DQA1 DCAF10

Decreased expression (250):
SERPINA3 CEMIP RPS4Y1 LXN SATB2 CXCL8 STEAP1 ATF3 GLUL ADI1 CRABP1 SFRP4 TBX2 EGR3 NPTX2 IL1R1 SLC39A8 TFF3 CLDN10 ENOPH1 SYBU SELENOP DNAJC12 KRT19 TFF1
PLA2G2A FXYD3 SLC30A1 GPRC5A SLC4A4 IGFBP5 SAT1 TCIM IFI6 FCGBP MXRA5 LMBRD1 PTP4A1 MAP1LC3B MT1M ACKR3 THBD CAST IFI27 LYN SEL1L3 TP53I3 RNASET2 MUC5B HIGD1A
MAP2K6 F3 EIF5 LY96 DNAJB6 ESRP1 SERPINA5 TSPAN8 ALCAM CFI KYNU SLC26A2 TLCD3A FKBP1B SST CMAHP GLIPR1 ID3 DDX11 MS4A12 GPX2 ADIRF CEACAM5 AKAP12 CALCA
TPBG SLC38A2 TSPAN1 SLC5A6 MAFB HSPA2 TGFA PCSK1 SLC19A2 GALNT3 LBH ADH1C PTPRN2 TPPP3 BAMBI IRF6 CCK MDK KDM5D DYNC1I1 POSTN ECM2 WFDC2 AZIN1 PLPP1
EMP1 EPCAM AKR1C2 BMP7 CASP2 TTC9 FEZ2 TUBB2A CLDN7 EPHX1 S100P PMAIP1 PDGFD SWAP70 SERINC5 CYB5R1 CDH1 CLEC2B CTNNA2 SCGB2A1 GULP1 FOSB ZIC1 ROBO1 FOXA2
ENTPD3 NPY1R ADM RHOB FERMT1 MNAT1 ABHD6 EPHA4 GPR137B HEY1 KDSR TRIB2 CADM1 ASPN LRP4 COQ8A PER2 EIF5A GNA14 GAS7 MEN1 SELENBP1 PERP BTF3P11 SMPDL3A
MYB OSBPL3 CHST15 RCAN1 MT1X WEE1 CYBA COBL COL11A1 CTNNB1 ADGRG2 AKR1C1 MCOLN1 MUC4 MARCKSL1 UBE2L6 PPP1R3C STC1 SEMA5A SYT1 MRPS30 TPD52L1 LGMN ANXA2 PENK
TMEM70 SORBS2 CLCA4 OLFML3 IL1R2 HEBP2 TAGLN NRCAM AFF1 LDB2 SIK1 NR4A2 AGT RHOBTB3 RETREG1 CYP2J2 MERTK AKR1C3 SH3YL1 UNC45A PPCS GCNT3 FA2H BPIFA1 TSPAN13
AQP8 OCRL CAPN9 MRPL19 ALDH5A1 HSPB8 CALB1 CLCA1 NDUFV2 ISG15 TBPL1 MIR22HG FAS S100A10 ENPP1 MINDY1 GALNT10 MAP7 NR1H2 PLLP MAST4 SLC35G2 HSD11B2 IMPA1 MMADHC
CXCL2 DOK5 MEF2C PPP1R15A STEAP3 ISG20 ADAM28 MUC2 ID1 CXCL12 ITM2C CRIP1 PLSCR4 CEACAM7 OSTF1 PODXL VSNL1 LZTFL1 SLC1A1 CHMP1B PIP4K2C LEFTY1 NPC2 NNMT SPRR3

Gene set: KCNA6
potassium channel, voltage gated shaker related subfamily A, member 6. Potassium channels represent the most complex class of voltage-gated ion channels from both functional and structural standpoints. Their diverse functions include regulating neurotransmitter release, heart rate, insulin secretion, neuronal excitability, epithelial electrolyte transport, smooth muscle contraction, and cell volume. Four sequence-related potassium channel genes - shaker, shaw, shab, and shal - have been identified in Drosophila, and each has been shown to have human homolog(s). This gene encodes a member of the potassium channel, voltage-gated, shaker-related subfamily. This member contains six membrane-spanning domains with a shaker-type repeat in the fourth segment. It belongs to the delayed rectifier class. The coding region of this gene is intronless, and the gene is clustered with genes KCNA1 and KCNA5 on chromosome 12. [provided by RefSeq, Jul 2008] (NCBI Entrez Gene Database, 3742)
Link: https://ncbi.nlm.nih.gov/gene/3742
